# CPC001 HA1E 24H-r(-)-n-allylnorapomorphine-10.0

Organism: Homo sapiens
Source: Enrichr library LINCS L1000 Chem Pert
Set type: genes differentially expressed after treatment with a drug or compound
Resource: https://clue.io/

Up-regulated or higher (56):
- FGFR2 (fibroblast growth factor receptor 2)
- PKLR (pyruvate kinase L/R)
- CYP2E1 (cytochrome P450 family 2 subfamily E member 1)
- MAPKBP1 (mitogen-activated protein kinase binding protein 1)
- KCNK7 (potassium two pore domain channel subfamily K member 7)
- NR0B1 (nuclear receptor subfamily 0 group B member 1)
- AKT3 (AKT serine/threonine kinase 3)
- KIF18B (kinesin family member 18B)
- POU4F2 (POU class 4 homeobox 2)
- ITGA2B (integrin subunit alpha 2b)
- ALDH4A1 (aldehyde dehydrogenase 4 family member A1)
- RPL18 (ribosomal protein L18)
- IGSF3 (immunoglobulin superfamily member 3)
- CRBN (cereblon)
- CRY2 (cryptochrome circadian regulator 2)
- CFH (complement factor H)
- IGHM (immunoglobulin heavy constant mu)
- PTPRF (protein tyrosine phosphatase receptor type F)
- GART (phosphoribosylglycinamide formyltransferase, phosphoribosylglycinamide synthetase, phosphoribosylaminoimidazole synthetase)
- KCNQ1 (potassium voltage-gated channel subfamily Q member 1)
- PPP1R14B (protein phosphatase 1 regulatory inhibitor subunit 14B)
- GABRR2 (gamma-aminobutyric acid type A receptor subunit rho2)
- FOSL1 (FOS like 1, AP-1 transcription factor subunit)
- BMP8A (bone morphogenetic protein 8a)
- TNFAIP8 (TNF alpha induced protein 8)
- RPL23AP7 (ribosomal protein L23a pseudogene 7)
- BPIFA1 (BPI fold containing family A member 1)
- PTPRA (protein tyrosine phosphatase receptor type A)
- CLASP2 (cytoplasmic linker associated protein 2)
- PLXNA1 (plexin A1)
- KCND3 (potassium voltage-gated channel subfamily D member 3)
- ASRGL1 (asparaginase and isoaspartyl peptidase 1)
- APEH (acylaminoacyl-peptide hydrolase)
- FRS2 (fibroblast growth factor receptor substrate 2)
- GGT1 (gamma-glutamyltransferase 1)
- TAF1A (TATA-box binding protein associated factor, RNA polymerase I subunit A)
- PTK2B (protein tyrosine kinase 2 beta)
- HTR5A (5-hydroxytryptamine receptor 5A)
- ERC2 (ELKS/RAB6-interacting/CAST family member 2)
- CCNI (cyclin I)
- CEP104 (centrosomal protein 104)
- ITSN1 (intersectin 1)
- EDA2R (ectodysplasin A2 receptor)
- ATXN2L (ataxin 2 like)
- LOC644450
- ELP4 (elongator acetyltransferase complex subunit 4)
- NR0B2 (nuclear receptor subfamily 0 group B member 2)
- BTF3P11 (basic transcription factor 3 pseudogene 11)
- SIKE1 (suppressor of IKBKE 1)
- SSTR3 (somatostatin receptor 3)
- PGAM1 (phosphoglycerate mutase 1)
- PPP2R5D (protein phosphatase 2 regulatory subunit B'delta)
- HSPA13 (heat shock protein family A (Hsp70) member 13)
- SLC22A1 (solute carrier family 22 member 1)
- RAD50 (RAD50 double strand break repair protein)
- SOX11 (SRY-box transcription factor 11)

Down-regulated or lower (47):
ACO2, AGPAT1, ARFIP2, ARHGAP28, BATF, CA12, CALU, CBFA2T2, CDC14A, CDK10, CHRDL1, CIZ1, CLDN18, CLTA, COL19A1, COPS7B, COPS8, CRYGA, CTBP2, CTDP1, DCAF8, DHRS12, DHRS2, DLGAP1, DLGAP4,
DNAJC6, DSC3, DSG2, EP400, FTSJ1, GNG13, GRIP2, GYG2, HGF, HOXB8, KIR3DL1, L1CAM, LHX1, NAXD, NOTCH1, NR2E3, P4HA2, PDE4DIP, PVR, RASSF2, TBC1D9, TERF2IP
